Organism: Homo sapiens
Source: Enrichr library L1000 Kinase and GPCR Perturbations
Set type: genes differentially expressed after knockdown, knockout, mutation or overexpression of the named gene
Resource: https://clue.io/

Up-regulated or higher (300):
AANAT ABCA5 ACAP1 ACP6 ADCY9 ADGRG3 AFDN AGBL3 AHCTF1 AICDA ALDH1B1 ALOX12P2 ALPK1 ALX4 AMBP ANGPTL7 ANKS1B ANO1 ANXA3 APBB1 APIP APPL1 ARHGEF12 ASB4 ASMTL-AS1
ATXN3 AVIL AXIN1 BAG5 BAZ2B BBX BET1 BLCAP C1QL1 CACNA1G CAMKK2 CANT1 CAPN11 CASP10 CBLB CBLIF CCN6 CD93 CDIP1 CDK2AP2 CDR1 CDX2 CEACAM3 CFAP46 CMKLR1
COA1 COL8A1 COQ8B CORO1A COX6A2 CSGALNACT2 CSN2 CSN3 CTDSPL CTNNA1 CUL9 CXCL2 CYP2A7 CYRIB CYSLTR1 DDO DDR1-DT DDX23 DDX27 DENND2D DGCR2 DLGAP1 DMWD DNAAF5 DNAI4
DOP1B DRD1 DYM E2F4 EEA1 EGLN2 ELOA2 ELSPBP1 EPB41L4A-DT ETV2 FAM162A FBXW4P1 FEM1B FGD2 FMO5 FOXC2 FSCN2 FXN GAB1 GABRA6 GARNL3 GART GIN1 GLCE GNAT3
GP1BB GPATCH2L GRIK2 GRM3 GSDMB H3C8 HBEGF HCG4B HCG9 HDAC7 HEXA HLCS HOXC13 HOXD12 HS1BP3 HTR4 HTRA1 IBTK IFT122 IGHA1 IL17B IL1RAP ILF3 INHBE INSIG1
INSRR INTS1 IST1 ITSN2 KANK3 KATNBL1 KCNAB1 KCND1 KDSR KIF13A KRT7 LGI1 LIAS LINC00588 LOC100130354 LOC100287590 LOC157562 LPAL2 LRP2 LY6G6E MAD1L1 MAGEB3 MAGEB4 MAGEC3 MAP2K7
MAPK7 MAPKAPK5 MBTD1 MCF2 MEGF8 MFGE8 MGAT1 MIA2 MIEF1 MKRN3 MLH3 MPHOSPH8 MRPL4 MTCL2 MUC2 MYEF2 MYH1 MYO10 MYO7B MYOT NAA80 NAV2 NCF4 NCK1 NDUFAF5
NELFA NEUROG3 NFKB2 NGLY1 NIPBL NOTCH1 NPHP4 NUBP2 NUDCD3 NUDT15 NUDT7 OLAH OR2F2 OR3A1 OTOF P2RY4 PAK4 PCDHA6 PCDHGA11 PCID2 PDCD5 PDE4C PDE4DIP PFKFB2 PGLYRP1
PIKFYVE PISD PITPNB PITPNM1 PKD1 PKNOX1 PLA2R1 PMCHL1 POFUT2 POLR2A PPP1R37 PPP2R3A PRAMEF10 PRKX PRMT2 PTGIR PTPN11 PXDN QPCTL RAB28 RADX RAPGEF4 RIPK4 RPA4 RPGR
S100PBP SAMD4B SCAPER SCIN SCN8A SCRG1 SDHB SERINC3 SHC1 SHFL SIRT7 SIX2 SLC1A5 SLC1A7 SLC27A3 SLC2A4 SLC2A9 SLC4A5 SMAD6 SMG7-AS1 SNHG3 SNX1 SOX4 SPAM1 SPATA1
SPATA31C2 SPP1 SSUH2 STAM2 SYN1 SYN2 TAF6 TAFAZZIN TBXA2R TECTA TF THAP10 THOC1 TLL1 TMEM161A TMEM41B TOX4 TP53I11 TPM3 TRAF2 TRAPPC6A TRPC5 TSPAN12 TTLL7 TUBG2
TXNIP TXNL4B UCN URGCP USP32 USP49 UTP25 VCAM1 VIL1 VPS13B WRAP73 WSCD2 YBX3 ZFP36 ZKSCAN7 ZNF155 ZNF157 ZNF274 ZNF292 ZNF440 ZNF613 ZNF639 ZNF646 ZNF667 ZNF668

Down-regulated or lower (300):
A1CF, AACS, ACRV1, ACSBG1, AKAP6, AKIRIN1, ALOXE3, ARHGAP1, ARHGEF15, ARL2BP, ASCL1, ASTN1, ATF7, ATG3, ATP2B4, ATP6V0C, ATXN7, B4GALNT1, BAK1, BCKDK, BECN1, BMP8B, BORCS8, BPY2, BRCA1,
C16orf95, C1orf21, CA5BP1, CAMK2G, CAPN6, CAPZA1, CCDC9, CD6, CD8B, CDC123, CDH18, CDH20, CDT1, CDX4, CEACAM4, CELF3, CEP76, CFAP70, CHAC1, CHFR, CHRM2, CHTOP, CLDN9, CNOT1, CNTLN,
CNTN1, COL18A1, CRHR2, CRMP1, CRYGC, CTC1, CTNNA2, CTSC, CXCR3, CYP2C9, DBNDD1, DDB1, DECR2, DENND4B, DEPTOR, DGKQ, DICER1, DMAC2L, DMTN, DZIP3, EIF2B1, EIF4B, ELL, ERLIN2, EXOG,
EXOSC2, EYA3, FANCI, FASTK, FOXD2, FOXJ1, FSCN3, GABRA3, GAGE1, GDAP2, GET3, GFOD2, GLG1, GMCL1, GNAS, GP9, GPATCH8, GPR75, GRIN2B, GRIN2D, GRK6, GSTT2, GTF3C2, H1-1, H2AC18,
H2AC4, H2BC7, H4C2, HAUS5, HEXB, HIGD2A, HLA-DMB, HOXB13, HOXD11, HTR7P1, IDE, IGHG1, IGKV1D-8, IGSF3, ILK, INPP4A, IPO9, ISCA1, JAK3, JAM3, JPT2, KANK2, KBTBD4, KCNA4, KCNC4,
KCNK7, KCNQ3, KIF25, KIF5A, KIR3DX1, KLK13, KLRD1, KRT10, KRT37, KRT84, KRTAP4-7, LAMTOR2, LANCL2, LBX1, LENEP, LLGL1, LOC282997, LRRC14, LRRC41, LSG1, LYRM1, MAN1A2, MAP3K9, MATR3, MAU2,
MAZ, MC2R, MCM2, MCOLN3, MCTP2, MEGF9, MEOX2, MLEC, MORC3, MPL, MTDH, MTHFR, MTIF2, MTMR10, MTMR14, MTNR1A, MXD3, MYCBP, MYLK, MYO19, MYOD1, N4BP3, NACA, NAGK, NCKAP1,
NCOA4, NCS1, NDUFA2, NEUROD6, NHERF4, NKX6-1, NPAS1, NPY6RP, NR6A1, NSA2, ODAM, ONECUT2, OR10C1, OR1G1, ORMDL2, PAN2, PDE6A, PEX12, PHF8, PHTF1, PI4KB, PIGC, PIN1, PINK1, PIP5K1A,
PLAAT4, PLAC4, PLCB2, PLEKHA8P1, PLK3, PMPCB, PNMA2, PNP, PPM1G, PPP1R2C, PPP2R5D, PPY2P, PRC1, PRRG2, PSG2, PTPRA, PTPRJ, PTTG1, RABIF, RABL3, RACK1, RAD17, RASGRF1, RBBP5, RBMXL2,
REEP2, RHBDL1, RHCG, RIMBP2, RNF126P1, RNF7, RPL13A, RPL13P5, RPL27, RPL3, RPL32, RPP30, RPS20, RPS24, RPS3A, RPS4X, SCN9A, SCRN1, SDF2, SEC13, SERP1, SH3BP5, SKIL, SLC17A2, SLC18A1,
SLC19A1, SLC35B1, SLC39A9, SLC8A1, SLIT1, SMARCA2, SMC1A, SNRNP27, SNRPE, SNTG2, SPATA2L, SPCS3, SRP19, SRSF2, ST6GALNAC4, STAT4, SYT2, TAF10, TAF6L, TBC1D19, TBR1, TCL6, TCP11, TIMELESS, TLK1,
TLK2, TMEM160, TMEM208, TMEM242, TMPRSS11D, TMPRSS6, TNXB, TOE1, TRABD, TRAPPC14, TRBV10-2, TSC22D2, TSPAN4, UBQLN3, UBXN4, VPS28, WLS, WNT4, WNT8B, YY1, ZHX3, ZMAT5, ZNF510, ZNF8, ZNF821

Gene set: NPSR1 knockdown 96h PC3
